Organism: Homo sapiens
Source: Harmonizome dataset CMAP Signatures of Differentially Expressed Genes for Small Molecules
Set type: small molecule perturbation
Association: gene-small molecule associations by differential expression of gene following small molecule perturbation
Measurement: gene expression by microarray

Increased expression (97):
GABRA1, SLIT3, STATH, AFAP1, PCNX1, AKAP8L, NAA80, OPLAH, SRF, OTC, MAP4K2, SLN, GARNL3, GNMT, EMC1, MAST3, ADAMTS13, CSHL1, CCKBR, DCN, SRSF7, MVK, INKA2, CTSF, ZFP36L1,
COL9A3, FBXW4P1, IGLV1-44, ICAM1, C3, IL12B, SPON2, RAB28, RPS11, NME5, SIRT5, ADAMTS5, MAP3K8, MYO15A, THBS1, CGA, GLRA1, TBXA2R, KCND1, NR4A2, ACOT11, CFLAR, CFAP410, ZNF230, CDHR2,
ETV5, DOCK6, FAS, KCND3, GPR21, CHAC1, SLC2A5, GGA3, ITPR1, ALDH1A2, SNX13, LIMK1, UBXN1, EDA, SCN10A, CYTH1, SPOCK2, TLE4, TRPC1, GK, VPS13B, SPTBN2, CHRNA10, ATAT1, LPIN1,
LLPH, NPAS3, FN1, DMPK, RETN, APC, EPHA1, DRC9, ACADS, TBC1D2, ADGRE2, PART1, CXCR6, TADA3, MMP11, PRELID3A, NPR3, RPS6KA2, ZFTRAF1, BRF1, LSP1, PEX16

Decreased expression (100):
- SDC3 (syndecan 3)
- SERPINF1 (serpin family F member 1)
- LMNB1 (lamin B1)
- MBNL3 (muscleblind like splicing regulator 3)
- HMOX1 (heme oxygenase 1)
- C6orf47 (chromosome 6 open reading frame 47)
- TRPV6 (transient receptor potential cation channel subfamily V member 6)
- HAMP (hepcidin antimicrobial peptide)
- CHST8 (carbohydrate sulfotransferase 8)
- EPHA2 (EPH receptor A2)
- ANP32A-IT1 (ANP32A intronic transcript 1)
- PARP16 (poly(ADP-ribose) polymerase family member 16)
- TNFRSF11A (TNF receptor superfamily member 11a)
- SCAI (suppressor of cancer cell invasion)
- TET3 (tet methylcytosine dioxygenase 3)
- LIG4 (DNA ligase 4)
- LIN7B (lin-7 cell polarity scaffold B)
- USP20 (ubiquitin specific peptidase 20)
- NDST2 (N-deacetylase and N-sulfotransferase 2)
- PDK1 (pyruvate dehydrogenase kinase 1)
- DNMT3A (DNA methyltransferase 3 alpha)
- TMSB15A (thymosin beta 15A)
- SLC2A8 (solute carrier family 2 member 8)
- ZBTB22 (zinc finger and BTB domain containing 22)
- MGC12488
- PLTP (phospholipid transfer protein)
- TNKS2 (tankyrase 2)
- POR (cytochrome p450 oxidoreductase)
- TOP6BL (TOP6B like initiator of meiotic double strand breaks)
- LYZ (lysozyme)
- ZNF329 (zinc finger protein 329)
- LIME1 (Lck interacting transmembrane adaptor 1)
- JHY (junctional cadherin complex regulator)
- RALGPS2 (Ral GEF with PH domain and SH3 binding motif 2)
- ZSCAN31 (zinc finger and SCAN domain containing 31)
- GATA4 (GATA binding protein 4)
- CHST10 (carbohydrate sulfotransferase 10)
- GUSBP3 (GUSB pseudogene 3)
- ZCWPW1 (zinc finger CW-type and PWWP domain containing 1)
- ARPIN (actin related protein 2/3 complex inhibitor)
- GABRA2 (gamma-aminobutyric acid type A receptor subunit alpha2)
- H4C6 (H4 clustered histone 6)
- EMID1 (EMI domain containing 1)
- TAF1A (TATA-box binding protein associated factor, RNA polymerase I subunit A)
- GEMIN8 (gem nuclear organelle associated protein 8)
- GPATCH3 (G-patch domain containing 3)
- CIDEB (cell death inducing DFFA like effector b)
- BFSP1 (beaded filament structural protein 1)
- ZDHHC11 (zDHHC palmitoyltransferase 11)
- ZNF227 (zinc finger protein 227)
- SPRY2 (sprouty RTK signaling antagonist 2)
- SMARCD3 (SWI/SNF related BAF chromatin remodeling complex subunit D3)
- LPXN (leupaxin)
- CLCF1 (cardiotrophin like cytokine factor 1)
- FADS2 (fatty acid desaturase 2)
- TRAPPC11 (trafficking protein particle complex subunit 11)
- RGS20 (regulator of G protein signaling 20)
- ZNF669 (zinc finger protein 669)
- ASAP1-IT1 (ASAP1 intronic transcript 1)
- LYPD1 (LY6/PLAUR domain containing 1)
- ALPK1 (alpha kinase 1)
- HNRNPA3P1 (heterogeneous nuclear ribonucleoprotein A3 pseudogene 1)
- CHST11 (carbohydrate sulfotransferase 11)
- ARHGDIG (Rho GDP dissociation inhibitor gamma)
- SEMA4A (semaphorin 4A)
- KCTD7 (potassium channel tetramerization domain containing 7)
- MT1H (metallothionein 1H)
- TEP1 (telomerase associated protein 1)
- ZBTB25 (zinc finger and BTB domain containing 25)
- FRS2 (fibroblast growth factor receptor substrate 2)
- FBXO31 (F-box protein 31)
- LSM14B (LSM family member 14B)
- ARHGEF10L (Rho guanine nucleotide exchange factor 10 like)
- HIRA (histone cell cycle regulator)
- SLC39A1 (solute carrier family 39 member 1)
- USP19 (ubiquitin specific peptidase 19)
- PRRG1 (proline rich and Gla domain 1)
- AARSD1 (alanyl-tRNA synthetase domain containing 1)
- DAGLA (diacylglycerol lipase alpha)
- EDAR (ectodysplasin A receptor)
- SMPD2 (sphingomyelin phosphodiesterase 2)
- ZCCHC24 (zinc finger CCHC-type containing 24)
- COL9A2 (collagen type IX alpha 2 chain)
- KITLG (KIT ligand)
- FLJ21369
- TNS2 (tensin 2)
- DMTN (dematin actin binding protein)
- IQSEC2 (IQ motif and Sec7 domain ArfGEF 2)
- SETD1A (SET domain containing 1A, histone lysine methyltransferase)
- DHRS3 (dehydrogenase/reductase 3)
- LY6D (lymphocyte antigen 6 family member D)
- MID1IP1 (MID1 interacting protein 1)
- WDR91 (WD repeat domain 91)
- OGFRL1 (opioid growth factor receptor like 1)
- NEAT1 (nuclear paraspeckle assembly transcript 1)
- GLS2 (glutaminase 2)
- ZKSCAN3 (zinc finger with KRAB and SCAN domains 3)
- BAX (BCL2 associated X, apoptosis regulator)
- MAPKBP1 (mitogen-activated protein kinase binding protein 1)
- HSD17B1 (hydroxysteroid 17-beta dehydrogenase 1)

Gene list: methylergometrine-3222
